CPC006 A673 6H-parthenolide-20.0
Homo sapiens, Enrichr library LINCS L1000 Chem Pert

Set type: genes differentially expressed after treatment with a drug or compound
Resource: https://clue.io/

Up-regulated or higher (138):
PLS3, ZNF586, DCTD, SGCB, MMP1, AP1M2, HSP90B1, RFX1, PLP1, EDA2R, PIP4K2B, CCKBR, ESR1, FAS, AOX1, WSB2, DMAC2, LILRB3, RHAG, PLXDC1, ASRGL1, SLC38A7, CNTN1, CYP51A1, HOMER2,
MAPKAPK5-AS1, SYNGR3, ADRA2A, PPP3CA, CLEC16A, ABCD3, CRTC3, PRX, PODXL, CCDC59, RGS2, CACNG5, HEG1, WNT7A, TLCD3A, BBS4, IGHM, SLC27A3, CBL, GDI2, GNL3L, FLOT1, CD40, PPP1R14B, CD44,
ADH5, CDHR1, UTP14A, NRXN2, SLC19A4P, PHGDH, NSUN6, EN1, CHD8, DNAJC4, C11orf71, CDK13, SASH3, HSPH1, PLSCR2, CDH3, PRCP, RPL18, NEU2, NPEPL1, REG1CP, ARHGAP33, SLC29A1, MBNL1, TRIM13,
CPN2, EPOR, C5, REEP4, MELK, SH3BP5, SSTR3, COQ8A, RPA1, PTK2B, RREB1, PKLR, SPPL2B, FBXL12, ZBTB35, SLC14A2, SMYD3, ARHGAP35, CD58, GYS1, SPINK2, SOX11, MTCL1, SMC1A, PAN2,
AMACR, DICER1, SLC22A1, OR10H2, APOE, SLC3A2, CAPRIN1, PLXNA1, PAGR1, KRIT1, BBX, BPESC1, RFPL2, CASP6, CACNG4, AKR1B1, MAGEC3, MYG1, FRZB, RNF24, SLC30A10, FUBP1, MAIP1, VWA7, JPT2,
PKP3, CCL25, FSCN1, MNAT1, HNF4G, UBQLN2, CRY2, NALF2, SIKE1, CEP135, VCAN, ERLIN1, RGS5

Down-regulated or lower (82):
ASMT, CPSF7, APC, TP53BP1, AGGF1, BMP1, RBCK1, IGF1R, CYLD, IDH3A, DHRS12, TACC2, ACHE, COX7C, FGF2, CFLAR, CACNA1G, NRXN2, NR3C1, PRKD3, XPO7, JMJD7, DHX9, PPP2R5B, CBFA2T2,
MMP2, CBLB, IFT122, CALU, ZNF821, CD27, PHAF1, ESRRG, MTMR7, HS3ST1, DYNC1LI2, SESN1, ARHGDIA, DOCK9, ARTN, SNHG20, BCLAF1, DICER1, CARMIL1, FKBP1A, BLMH, CACNA1I, CMAS, DOK4, P2RY14,
CPNE6, SYTL2, CPA2, KIAA0753, AMPD2, ARL4D, AAGAB, ZNF862, BCL2, ETAA1, ADAMTS7, LPAR2, B4GALT4, CXXC1, FKBP14, HBS1L, BABAM2, IGFBP1, ABCE1, CDV3, HCN2, DTX2, P2RY2, DCUN1D4, OXA1L,
APOA1, DDX19A, PPP2R5D, KCTD12, CDK10, ALG6, ATF2
